Organism: Homo sapiens
Source: Enrichr library LINCS L1000 Chem Pert
Set type: genes differentially expressed after treatment with a drug or compound
Resource: https://clue.io/

Up-regulated or higher (40):
DSTNP2 AICDA CDK4 APIP SMC1A IPPK CLCN7 PTMA IL6ST AIPL1 PLA2G2E ANK1 CLPX RMC1 ABI2 EEF1E1 APLNR HUS1 COL1A1 ACTG1 PTK2B KLHL27 CEP135 NR4A2 GUF1
BATF PRDM2 CACNA1D KIAA0753 SMARCC1 GABBR2 TP53BP1 ARMH3 ASS1 GUCY1B2 TOR1AIP1 FOXN3 ITGBL1 STK10 NPHP4

Down-regulated or lower (46):
- ADSL (adenylosuccinate lyase)
- AFF1 (ALF transcription elongation factor 1)
- AMIGO2 (adhesion molecule with Ig like domain 2)
- APEH (acylaminoacyl-peptide hydrolase)
- APOA1 (apolipoprotein A1)
- APOF (apolipoprotein F)
- ARHGAP26 (Rho GTPase activating protein 26)
- BAD (BCL2 associated agonist of cell death)
- C2CD2 (C2 calcium dependent domain containing 2)
- CACNA1I (calcium voltage-gated channel subunit alpha1 I)
- CASP1 (caspase 1)
- CCL5 (C-C motif chemokine ligand 5)
- CD81 (CD81 molecule)
- CEP85 (centrosomal protein 85)
- CLSTN1 (calsyntenin 1)
- CORO1A (coronin 1A)
- CTTN (cortactin)
- CYP51A1 (cytochrome P450 family 51 subfamily A member 1)
- DCAF8 (DDB1 and CUL4 associated factor 8)
- DMWD (DM1 locus, WD repeat containing)
- EHMT1 (euchromatic histone lysine methyltransferase 1)
- EPOR (erythropoietin receptor)
- GOLGA2 (golgin A2)
- GOLGB1 (golgin B1)
- GP2 (glycoprotein 2)
- HDC (histidine decarboxylase)
- HTR3A (5-hydroxytryptamine receptor 3A)
- IGFBP1 (insulin like growth factor binding protein 1)
- KAT7 (lysine acetyltransferase 7)
- KHDRBS3 (KH RNA binding domain containing, signal transduction associated 3)
- LAMC3 (laminin subunit gamma 3)
- MYL9 (myosin light chain 9)
- NALF2 (NALCN channel auxiliary factor 2)
- NPEPL1 (aminopeptidase like 1)
- PLXNA1 (plexin A1)
- PPP2R5D (protein phosphatase 2 regulatory subunit B'delta)
- REEP4 (receptor accessory protein 4)
- RETREG2 (reticulophagy regulator family member 2)
- RPA1 (replication protein A1)
- RREB1 (ras responsive element binding protein 1)
- SSTR3 (somatostatin receptor 3)
- ZNF783 (zinc finger protein 783)
- ZNF821 (zinc finger protein 821)
- ZNF83 (zinc finger protein 83)
- ZNF862 (zinc finger protein 862)
- ZNHIT2 (zinc finger HIT-type containing 2)

Gene list: CPC013 ASC 24H-BRD-K45818044-10.0
